# GAK knockdown 96h A549

Organism: Homo sapiens
Source: Enrichr library L1000 Kinase and GPCR Perturbations
Set type: genes differentially expressed after knockdown, knockout, mutation or overexpression of the named gene
Resource: https://clue.io/

Up-regulated or higher (300):
ABCA11P, ACKR5, ACOT11, ACTA2, ACTR2, ADAM5, ADRA1A, ADRB2, AGFG2, ANGEL1, ANKMY1, ANKRD26, ANKRD34C, ANKRD40CL, APOOL, ARHGEF15, ARIH1, ASMTL-AS1, ATAT1, ATG4B, AVPR1A, BCORL1, BTBD18, BTN2A2, C22orf46P,
C3orf36, C6orf15, CAT, CBLB, CC2D1A, CCDC30, CCDC87, CD22, CD28, CEP104, CEP162, CEP250, CEP290, CEP43, CFAP74, CHRNB3, CNTNAP3B, COLQ, COQ6, COQ7, CPLANE2, CTC1, CYLC1, CYP2A7P1, CYP2U1,
DCAF13, DCAF4, DELEC1, DENND6B, DGCR8, DHX34, DLG5, DMWD, DOCK5, DOCK9, DPP3, DRICH1, E2F2, E4F1, EEF1A1, ELAC1, ENOX2, ENTREP3, ERC2-IT1, FBXO41, FCN2, FETUB, FLJ11292, FLJ21369, FRS3,
FTSJ3, FUBP1, GAGE1, GARNL3, GCGR, GCNT4, GDNF, GEMIN8, GJA1, GOLGA2P5, GPLD1, GPR4, GPR50, GPR75, GREB1L, GRM8, GSTT4, GUCY1B2, HCFC1, HCG4B, HECTD4, HLA-DOA, HLCS, HNRNPU, HYDIN,
IFNA6, IFT140, IFT27, IGHV5-78, IL12A, IL3, IL5RA, IMMT, INPP5E, INTS15, IQCK, ITSN1, IVD, JRK, KATNIP, KCTD13, KDM4A, KDM4B, KDM6B, KLF8, KLHL35, KLRA1P, KRTAP1-1, L3MBTL1, LCAT,
LCMT2, LINC00260, LINC03124, LOC100093698, LOC100130741, LOC100131510, LOC100134713, LOC100272228, LOC100287483, LOC100507164, LOC100507284, LOC155060, LOC730227, LPAL2, LRRC14, LUC7L, LZTR1, MAGEB3, MAGEB4, MAN2C1, MAP2K5, MAPK11, MAPK8IP3, MARS1, MEAK7,
MED25, MIF, MIR600HG, MKRN3, MMRN2, MON2, MROH9, MS4A5, MT4, MTCL2, MUS81, MYH15, MZF1, NAA10, NBR2, NDUFAF5, NOP14, NPHP1, NPY2R, NPY6RP, NUDT7, OCRL, OR1F2P, OR2H1, OR7C1,
OR7E24, OSBPL7, PAK2, PATJ, PCDHGA1, PDCD2, PDCD6, PDGFB, PDZD7, PHAF1, PHKG2, PHLPP2, PIDD1, PIGQ, PIP4K2B, PKD1L1-AS1, PLA2R1, PMS2P4, POFUT2, POLH, POLR2A, PPBPP2, PPIA, PPIEL, PRAMEF10,
PRDM9, PRLR, PRMT2, PSMC5, PTEN, R3HDM1, RAB40A, RABEP2, RAC2, RAD50, RANGAP1, RARS2, RASGRF1, RECQL4, REPS1, RIMS2, RNF40, RNPS1, RPL10, RPL30, RPL37, RPL7A, RPS10, RPS15, RPS18,
RPS19, RPS23, RPS4X, RPS6, SAXO6, SCN10A, SDHB, SEC31B, SETD4, SHANK2, SIGLEC8, SIRT5, SLC24A1, SLC66A3, SLC6A16, SLC6A2, SLC7A5, SMG6, SMIM14, SP100, SP3P, SPACA9, SPAM1, SPSB3, SRRM2,
SRRT, ST20, ST7L, SUN1, TAAR5, TAF1C, TAFAZZIN, TAS2R9, TBX6, TELO2, THNSL1, TMC7, TMEM143, TMLHE, TMSB10, TNIP2, TNNI3K, TNR, TOP3B, TP63, TPT1, TRAPPC10, TRHR, TRMT44, TRMT9B,
TSR3, TTC31, TTLL1, TTLL3, TTLL5, UCKL1, ULK4, UPF3A, URB1, USP7, VPS13D, WHRN, WSCD2, XCR1, XRCC3, ZCWPW1, ZFHX2, ZMYND8, ZNF224, ZNF23, ZNF500, ZNF75D, ZNRF4, ZSCAN2, ZXDB

Down-regulated or lower (300):
ABCC2, ABHD6, ACR, ACSM1, ACVR1B, ADAM18, ADCY10, AGAP2, AKAP5, AKAP8, ALKBH4, ALOXE3, AMBRA1, AMN, AMPD3, ANKRD49, AOC2, AP4S1, APBB1, APC, APOL5, ARHGAP1, ARHGAP10, ARHGAP28, ARHGEF16,
ARK2N, ARSF, ASB4, ASH1L, ATG13, ATP11A, ATP12A, ATP6V0A1, ATP6V0A2, ATXN7L1, BCL2, BNIP1, BRCA2, BRF1, C14ORF56, CAAP1, CASP2, CASR, CCDC134, CCDC9, CCIN, CCR4, CD68, CDON, CEACAM3,
CELA2A, CHERP, CHM, CHRNA9, CHRND, CLASP2, CLCN1, CLCN5, COA7, COL11A2, COL19A1, CPA2, CREBL2, CRYBA2, CSTF1, CUBN, CYP2F1, CYP7B1, CYTH3, CYTH4, DCTD, DDX28, DOK2, DUX1, ECE2,
EFCAB14, ESRRA, ESS2, EXD3, EXOG, EXTL3, FAM110D, FBXW10B, FKBP6, FOXC2, FOXD2, FOXJ3, FOXN1, FOXP3, FUT5, FZR1, G6PC2, GABARAPL3, GDAP1L1, GDF2, GEMIN7, GJA8, GLRA1, GNAL, GNL3L,
GNPDA1, GPATCH3, GPR107, GPR25, GPR37L1, GRIK4, GUCA1B, H2BC11, HERC3, HLA-DRB6, HMGXB3, HOXA6, HRH2, HRH3, HS3ST3B1, HTR4, HTR7P1, IAPP, ID2B, IGHG1, IL17RC, IMPG2, INVS, IP6K1, IPPK,
IQCC, IRX4, JAK3, KCNA6, KCNC3, KCNJ4, KDM4D, KIAA0509, KIFC3, KLF17P1, KLK15, KRT83, LHX5, LIM2, LINC01587, LINC02249, LOC145678, LOC79999, LOC80054, LPAR4, LTB4R2, MAN1A2, MAPK4, MATN1, MATN4,
MBTPS2, MC3R, MCM9, MCPH1, MED18, MED27, MMP17, MMP25, MORN1, MYBPC3, MYCN, NAGLU, NCR1, NECTIN1, NEU3, NFX1, NGF, NIN, NKX6-1, NLE1, NPAT, NR6A1, NT5C, NUP188, NUP50,
NUP54, OCA2, OCLM, OR1D2, OR1G1, OR7A17, PBOV1, PCSK2, PCYT1B, PDE3A, PDIA2, PGK2, PGPEP1, PHTF2, PIAS1, PICK1, PIK3C3, PKD2L1, PKNOX2, PLA2G5, PLEKHH3, PLPPR2, POLDIP3, POLR2B, POLR3F,
POLRMT, PPFIA2, PPIL6, PPP1R2C, PPP2R2B, PRKAA2, PRKACG, PRKG2, PRR34, PRRG2, PTPRJ, PTPRN, QPCTL, QRICH1, RAB3D, RANBP3, RASSF8, RBBP9, RGS12, RIN3, RNF114, RNF8, RPS3A, RRP8, S100A5,
SCAND2P, SCN2B, SDK2, SEMA7A, SIGLEC5, SIGLEC7, SIK2, SIX5, SLC22A17, SLC22A6, SLC25A38, SLC25A42, SLC45A2, SLC49A3, SLC5A12, SLCO5A1, SMAD6, SMO, SMOX, SMPD1, SOAT2, SOX15, SPART, SQSTM1, SRD5A3,
SSTR5, ST8SIA3, STARD8, STRN, SYT5, TBX10, TBX4, TCP11, TESK2, THAP3, TIMM50, TMEM161A, TMEM59L, TOLLIP, TOP3A, TPSD1, TRAF2, TRBV10-2, TREH, TRIM17, TRIM23, TRMO, TRMT61A, TRMU, TRPM8,
TRPV4, TSKS, TSPAN9, TSPY1, TTC38, TTC39A, TULP1, UBA3, USP29, USP46, WDHD1, WNT6, WNT7A, XRCC6, XYLB, YIF1B, YJU2, ZNF132, ZNF143, ZNF335, ZNF384, ZNF408, ZNF557, ZNF671, ZNF821
